Gene set: 2378-Tetrachlorodibenzo-P-Dioxin-0.0007 mg/kg in CMC-Rat-Liver-28d
Species: Rattus norvegicus
Database: Enrichr library DrugMatrix
Set type: genes differentially expressed in rat or human cells and tissues after a compound
Resource: https://ntp.niehs.nih.gov/drugmatrix/

Up-regulated or higher (288):
Abcc2, Abhd14b, Abhd2, Acadl, Acadm, Acadvl, Acbd6, Acsm2, Adora3, Adtrp, Ak2, Akap17a, Akr1a1, Akr1c14, Alcam, Aldh3a2, Amacr, Apcs, Apoa1, Apoa5, Arf4, Atad1, Atp1b3, Atp5f1c, Atp5f1d,
Atp5mc1, Atp5mc3, Btf3, C10h5orf15, C18h18orf32, C1s, C2, C3, C4bpa, C4bpb, Canx, Cavin3, Ccdc126, Ccl6, Cd74, Cdc50a, Cdc50b, Cdh1, Cdh17, CES5, Cfi, Cideb, Clp1, Cltc, Clu,
Cmpk1, Cmtr1, Comt, Comtd1, Copa, Copb2, Cops4, Cops6, Copz1, Cp, Cpt1a, Cpt2, Creg1, Creld2, Crot, Cstb, Ctsf, Ctsh, Cxcl12, Cycs, Cyp2c6, Cyp7a1, Cyp8b1, Decr1, Depp1,
Dgat2, Dmgdh, Dpagt1, Dstn, Dync1li2, Eapp, Ebpl, Eef1b2, Eef2, Eif2s1, Eif2s2, Eif3g, Eif5, Enpp1, Erlin1, Esd, Etf1, F5, Fabp1, Fabp7, Fads1, Fbp1, Fcna, Fgfr2, Fmo3,
Fndc3a, Fndc3b, Fth1, G6pc1, Gars1, Gc, Gdi2, Gfm1, Gk, Glul, Gnai3, Gne, Gnpnat1, Grhpr, Gstt3, Gys2, Hadh, Hadhb, Hao2, Hdip1, Herpud1, Higd2a, Hmgn1, Hnrnpm, Hp,
Hsd17b2, Hspa5, Hspa8, Hspe1, Il6st, Immt, Itih4, Kat2b, Kcna2, Kdelr2, Lamp2, Lamtor2, Lcat, Ldhal1, Lgals8, Lman1, LOC100910973, LOC120102456, LOC366772, Lrp1, Lsm14a, Ltn1, Magt1, Manf, Marchf6,
Mat2b, Mdh2, Mgat4b, Mmp2, Mpc1, Mpnd, Mrpl43, Mrps18b, Mrps35, Mtch2, Myh9, Nap1l4, Naxd, Ndfip1, Ndufa5, Nfe2l2, Nfib, Nipsnap3a, Nit1, Npc2, Nptxr, Nqo1, Nr1d2, Nubp1, Oaf,
Osgin1, P4hb, Pacc1, Pcbp1, Pck1, Pdia4, Pdia5, Pecr, Pemt, Plin3, Plpp3, Pnpla2, Pole4, Prdx1, Prkd3, Prlr, Psenen, Psma1, Psma4, Psma5, Psmb10, Psmb3, Psmb7, Psmd2, Psmd3,
Psmd4, Psme1, Psme2, Pxmp2, Pxmp4, Rarres2, Retsat, Rexo4, RGD1309362, Rida, Rnasek, Rnf130, Rnf5, Rpl10, Rps11, Rpsa, RT1-Da, Sc5d, Sccpdh, Sdc2, Sdf4, Sdhb, Sds, Sec23b, Secisbp2l,
Selenoi, Selenop, Serp1, Serpina11, Serpina3c, Serpina3m, Serpina3n, Serpind1, Shfl, Slc19a2, Slc22a1, Slc25a25, Slc25a30, Slc27a2, Slc2a2, Slc40a1, Slpi, Smco4, Smim14, Snrnp25, Snw1, Snx5, Sparc, Srsf11, Srsf5,
Ssna1, Ssr3, Stard7, Suclg1, SULT1C1, Sult2a1, Sypl1, Syvn1, Tardbp, Tars1, Tbce, Tcp1, Tmed9, Tmem135, Tmem14c, Tmem176a, Tmem248, Trappc1, Trir, Tspan12, Tubb4b, Txnip, Uba2, Ube2b, Ubl3,
Ubr7, Ugdh, UGT1A6, Ung, Uso1, Usp38, Vdac2, Vegfa, Vtn, Wbp2, Wfdc2, Xylb, Ywhah

Down-regulated or lower (312):
Gnmt Amfr Fcgrt Apeh Plg Hsd3b7 Cyp3a18 Abat Phlda3 Sult1a1 Dhtkd1 LOC679725 Ndufa3 Slc46a1 Dcxr Lamp1 Tmem97 Sert1 LOC120101643 Rpl32 Nedd8 Nherf1 Pts Crem Cyp1a2
Chpt1 Rps6 Ppp4r3a Rbp1 Bnip3l Gamt Rpl12 Adh1c Dpyd Urod Ahcy Hprt1 Macrod1 Ggcx Acsl5 Acox1 Mpst Ang Adh4 Gda Plk2 Atp5mc2 Cisd1 Nedd4 Ldha
Pbld1 Clcn1 Stt3b Tst Acox2 Pgm1 Apoe Pccb Otc Tgm2 Cmbl Tprg1l Rab17 Fh Ca3 Cyp51 Oplah Slc22a18 Fmo5 Rack1 Acsl4 Pigr Bsg Klc4 Pex11a
Haao Slc25a20 Osbpl9 Rdh16 Cyp4f6 Rps17 Pcsk6 Slc22a7 Mgmt Sod1 Dram2 Gbe1 Nr1h3 Ces1e Ethe1 Egfr Tsc22d3 Sult1e1 Msmo1 Tsku Psmc1 Acp2 Cpq Atp5po Cyp4v3
Litaf Acads Pon1 Psmg1 Pttg1ip Insig2 Ephx1 Mrpl30 Pold4 Aadac Nupr1 Cdkn1a Map2k5 Grpel1 Slc16a1 Mlycd Spp2 Cyp2c22 Scarb1 Dhdds Bkgd Cox5a Sorbs1 Hmga2 Glyatl2
Isca2 Dexi G0s2 Trappc6a Cpn1 Inmt Ankrd46 Fetub Pgap2 Cdc42ep4 St3gal6 Tmem256 Pmvk Ppp1r3c Tmem218 Cops9 Nrep Usp2 Pabir1 Gstm1 Gsta3 Cyb5a Stac3 Gnb1 Tacr1 Selenof
Tcea3 HSD3B Crat Pgrmc1 Maob Prph Tm9sf2 Abcb6 Clpx Mcee Mst1 Acsl1 Cyp2c11 Slc39a4 Cox7a2l Selenow Srrm2 Aox1 Lgalsl Ephx2 Bach1 Echs1 Mtarc2 Acad8 C5h1orf50
Itih3 Slco2b1 Glod5 Avpr1a Prdx4 Adipor2 Cth Pgk1 Dusp3 Mrpl28 Macroh2a1 Alad Prkci Slc37a4 RGD1564906 Vps51 Ugt2b15 Gls2 Gjb1 Sult1c2a Enpp3 Ddc Hsd17b10 Akr7a3 Aldh6a1
Rb1 Rps3a Pah Enc1 Sephs2 Sts Hsd17b12 Apoa2 Tgoln2 C1qa Orm1 Mtarc1 Reep6 Mcrip2 Mgst1 Ehhadh Hibadh Ces1c Tpt1 Gchfr Cd302 Bola1 Sparcl1 Enpp2 Acat1
Upb1 Akap4 Adh7 Il1rap Acaa2 Cyp2f4 Cdo1 Hrg Larp4b Hmgcs1 Alb Dio1 Pnp Tmt1a Fmo1 Mif Ndufv2 Apoo Cyp2e1 Zfp354a Rpl10a Rpl6 Tmbim6 Selenbp1 Ftcd
Nipsnap1 Bmal1 Pcca Sar1b Rnase4 Pgam1 Mdfic Pfkfb1 Atp1b1 Hacl1 Cyp3a23-3a1 Zfx Icam1 Sod2 Agpat2 As3mt Rpl39 Gfer Ibsp Abcb11 Swi5 Rcl1 Eci3 Hsd17b6 Mat1a
Pkdcc Pnrc1 Atp5f1a Txndc15 Nlgn2 Fgb Prodh1 Cd14 Tsc22d1 Smad5 HIST1H4B Tmem183a Uox Tmem150a Slc10a1 Baat Pdia3 Cmc1 Apoc1 Timm8a1 Rps19 Arap1 Psmd11 Ccl22 Bckdhb
Tm4sf4 Nedd4l Rps8 Pfdn5 Urah Fbxo9 Rnf8 Cisd3 Sigmar1 Ube2r2 Slco1a1
